CPC018 MCF7 6H-bufalin-10.0
Homo sapiens, Enrichr library LINCS L1000 Chem Pert

Set type: genes differentially expressed after treatment with a drug or compound
Resource: https://clue.io/

Up-regulated or higher (110):
- APOO (apolipoprotein O)
- CYP51A1 (cytochrome P450 family 51 subfamily A member 1)
- RAD50 (RAD50 double strand break repair protein)
- ATRX (ATRX chromatin remodeler)
- SFI1 (SFI1 centrin binding protein)
- C1orf35 (chromosome 1 open reading frame 35)
- RBCK1 (RANBP2-type and C3HC4-type zinc finger containing 1)
- CGREF1 (cell growth regulator with EF-hand domain 1)
- CSNK2A1 (casein kinase 2 alpha 1)
- ARPC4 (actin related protein 2/3 complex subunit 4)
- TLCD3A (TLC domain containing 3A)
- COIL (coilin)
- CST8 (cystatin 8)
- CHD8 (chromodomain helicase DNA binding protein 8)
- HOMER2 (homer scaffold protein 2)
- FAM234B (family with sequence similarity 234 member B)
- PMAIP1 (phorbol-12-myristate-13-acetate-induced protein 1)
- PRCP (prolylcarboxypeptidase)
- CA14 (carbonic anhydrase 14)
- CCND2 (cyclin D2)
- DDX10 (DEAD-box helicase 10)
- CACNG4 (calcium voltage-gated channel auxiliary subunit gamma 4)
- CEP104 (centrosomal protein 104)
- CTRL (chymotrypsin like)
- F3 (coagulation factor III, tissue factor)
- H2BC4 (H2B clustered histone 4)
- RENBP (renin binding protein)
- COX7C (cytochrome c oxidase subunit 7C)
- FCER1G (Fc epsilon receptor Ig)
- C11orf71 (chromosome 11 open reading frame 71)
- NOTCH1 (notch receptor 1)
- CDC14A (cell division cycle 14A)
- DGCR11 (DiGeorge syndrome critical region gene 11)
- PPP2R5B (protein phosphatase 2 regulatory subunit B'beta)
- SPDL1 (spindle apparatus coiled-coil protein 1)
- ARIH1 (ariadne RBR E3 ubiquitin protein ligase 1)
- AK2 (adenylate kinase 2)
- CARMIL1 (capping protein regulator and myosin 1 linker 1)
- AKIRIN2-AS1
- ARID5B (AT-rich interaction domain 5B)
- CCL18 (C-C motif chemokine ligand 18)
- PPP2R5C (protein phosphatase 2 regulatory subunit B'gamma)
- ABHD5 (abhydrolase domain containing 5, lysophosphatidic acid acyltransferase)
- AKR1A1 (aldo-keto reductase family 1 member A1)
- ARHGAP28 (Rho GTPase activating protein 28)
- COL10A1 (collagen type X alpha 1 chain)
- ADCK2 (aarF domain containing kinase 2)
- CACNG5 (calcium voltage-gated channel auxiliary subunit gamma 5)
- LAP3 (leucine aminopeptidase 3)
- BMP10 (bone morphogenetic protein 10)
- ADAMTS7 (ADAM metallopeptidase with thrombospondin type 1 motif 7)
- NMT1 (N-myristoyltransferase 1)
- SLC30A3 (solute carrier family 30 member 3)
- BHLHE40 (basic helix-loop-helix family member e40)
- ATXN10 (ataxin 10)
- KCNK1 (potassium two pore domain channel subfamily K member 1)
- JPT2 (Jupiter microtubule associated homolog 2)
- COL1A1 (collagen type I alpha 1 chain)
- HOXA1 (homeobox A1)
- HNF4G (hepatocyte nuclear factor 4 gamma)
- ELAC2 (elaC ribonuclease Z 2)
- EIF1B (eukaryotic translation initiation factor 1B)
- IDH3A (isocitrate dehydrogenase (NAD(+)) 3 catalytic subunit alpha)
- HCG4B (HLA complex group 4B)
- ODAD2 (outer dynein arm docking complex subunit 2)
- ADCYAP1 (adenylate cyclase activating polypeptide 1)
- AASS (aminoadipate-semialdehyde synthase)
- ARID3B (AT-rich interaction domain 3B)
- COBL (cordon-bleu WH2 repeat protein)
- NPR2 (natriuretic peptide receptor 2)
- PPIL2 (peptidylprolyl isomerase like 2)
- SPAG7 (sperm associated antigen 7)
- CCDC59 (coiled-coil domain containing 59)
- TAF1A (TATA-box binding protein associated factor, RNA polymerase I subunit A)
- FBXW10B (F-box and WD repeat domain containing 10B)
- CPS1-IT1 (CPS1 intronic transcript 1)
- CXCL13 (C-X-C motif chemokine ligand 13)
- AMDHD2 (amidohydrolase domain containing 2)
- CASKIN2 (CASK interacting protein 2)
- AMACR (alpha-methylacyl-CoA racemase)
- DYRK2 (dual specificity tyrosine phosphorylation regulated kinase 2)
- CALU (calumenin)
- MLLT11 (MLLT11 transcription factor 7 cofactor)
- P2RY2 (purinergic receptor P2Y2)
- ATP2B1 (ATPase plasma membrane Ca2+ transporting 1)
- KIF14 (kinesin family member 14)
- H4C4 (H4 clustered histone 4)
- GMFB (glia maturation factor beta)
- ZNF91 (zinc finger protein 91)
- GFAP (glial fibrillary acidic protein)
- GPR137 (G protein-coupled receptor 137)
- CLDN7 (claudin 7)
- CLDN15 (claudin 15)
- CAPRIN1 (cell cycle associated protein 1)
- LARP1 (La ribonucleoprotein 1, translational regulator)
- IQGAP1 (IQ motif containing GTPase activating protein 1)
- DEXI (Dexi homolog)
- ANKRD17 (ankyrin repeat domain 17)
- FOXF1 (forkhead box F1)
- UTP14A (UTP14A small subunit processome component)
- BCL6 (BCL6 transcription repressor)
- CD44 (CD44 molecule (IN blood group))
- GJB1 (gap junction protein beta 1)
- CDH10 (cadherin 10)
- IDUA (alpha-L-iduronidase)
- DPM2 (dolichyl-phosphate mannosyltransferase subunit 2, regulatory)
- BUB1 (BUB1 mitotic checkpoint serine/threonine kinase)
- CLIP1 (CAP-Gly domain containing linker protein 1)
- CLCN7 (Cl-/H+ antiporter 7)
- COPZ2 (coat protein complex I subunit zeta 2)

Down-regulated or lower (121):
ACAA1, ACOT7, ADD3, AFM, AKR1C1, ANKRD2, AP3S2, ARHGAP26, ASRGL1, BBS4, BMP7, C3, CAPZB, CCNB2, CDK1, CENPC, CFAP410, CLCNKB, COL18A1, COL6A1, CPA4, CTSE, CYP2E1, DCXR, DDR1,
DENND3, DICER1, DMPK, DNAJC4, DOCK6, DTX2, EDA2R, EML3, ERC2, FGF14, FHL1, FRY, FUT1, GABPB1-IT1, GABRP, GFI1, GJB3, GOLT1B, HEG1, HFE, HOXA10, HS3ST3A1, HSP90B1, HSPH1, HTR3A,
HUNK, IFIT5, IGHM, IGSF3, IL6ST, IPO13, IPO7, KERA, KXD1, LHX1, LPGAT1, LYRM1, MELK, MNAT1, MPC2, MTHFD2, NHLRC2, NOSIP, NPEPL1, NQO2, NR4A3, NT5DC2, PAK6, PKLR, PLXDC1,
PLXNA1, PODXL, PPP1R14B, PRDM14, PRX, PSG3, RFC2, RFPL2, RFX1, RGS5, RPA1, RPL18, RREB1, SERPINB13, SIKE1, SLC19A4P, SLC22A1, SLC22A5, SLC38A6, SNAPC3, SOD2, SPINK2, SPN, SPPL2B, SQLE,
SRC, SRGN, SSTR3, STK17A, TAF7L, TAT, TBX3, TGM2, TIAM1, TMEM248, TPD52L2, TRIB3, TRPM3, WASHC4, ZNF586, ZNF839, ZNF93, ZNRF4, ZP2, ZPBP, ZRSR2
